# CPC012 HCC515 6H-BRD-K25731886-10.0

Organism: Homo sapiens
Source: Enrichr library LINCS L1000 Chem Pert
Set type: genes differentially expressed after treatment with a drug or compound
Resource: https://clue.io/

Up-regulated or higher (44):
- COPZ1 (coat protein complex I subunit zeta 1)
- CPNE6 (copine 6)
- PKLR (pyruvate kinase L/R)
- BRCA1 (BRCA1 DNA repair associated)
- CGREF1 (cell growth regulator with EF-hand domain 1)
- CNOT7 (CCR4-NOT transcription complex subunit 7)
- NPEPL1 (aminopeptidase like 1)
- ITCH (itchy E3 ubiquitin protein ligase)
- FLAD1 (flavin adenine dinucleotide synthetase 1)
- CCHCR1 (coiled-coil alpha-helical rod protein 1)
- ATRAID (all-trans retinoic acid induced differentiation factor)
- DLGAP4 (DLG associated protein 4)
- ATP2B2 (ATPase plasma membrane Ca2+ transporting 2)
- CLDN18 (claudin 18)
- ATG9A (autophagy related 9A)
- LHX1 (LIM homeobox 1)
- CRIM1 (cysteine rich transmembrane BMP regulator 1)
- DPY19L2P2 (DPY19L2 pseudogene 2)
- PWP1 (PWP1 homolog, endonuclein)
- LHCGR (luteinizing hormone/choriogonadotropin receptor)
- REEP4 (receptor accessory protein 4)
- ZDHHC6 (zDHHC palmitoyltransferase 6)
- KCND3 (potassium voltage-gated channel subfamily D member 3)
- EHMT1 (euchromatic histone lysine methyltransferase 1)
- AKAP8 (A-kinase anchoring protein 8)
- LMAN1 (lectin, mannose binding 1)
- BICD2 (BICD cargo adaptor 2)
- NPHP4 (nephrocystin 4)
- BBLN (bublin coiled coil protein)
- PHKA1 (phosphorylase kinase regulatory subunit alpha 1)
- ISL1 (ISL LIM homeobox 1)
- DUSP7 (dual specificity phosphatase 7)
- ADM (adrenomedullin)
- RAB11FIP2 (RAB11 family interacting protein 2)
- ADAM17 (ADAM metallopeptidase domain 17)
- PGGT1B (protein geranylgeranyltransferase type I subunit beta)
- DENR (density regulated re-initiation and release factor)
- RPA1 (replication protein A1)
- CRYGB (crystallin gamma B)
- FERMT2 (FERM domain containing kindlin 2)
- GATA2 (GATA binding protein 2)
- CREB3L1 (cAMP responsive element binding protein 3 like 1)
- BMAL1 (basic helix-loop-helix ARNT like 1)
- CCL5 (C-C motif chemokine ligand 5)

Down-regulated or lower (52):
CLIP1 AOX1 PPP2R5D KIAA0509 BTBD7 MOK CAND1 ZNF83 RBCK1 KRT31 BABAM2 CHKA OR10J1 BCAR3 ZNF821 IFT81 NCK2 ZNF783 AK2 ING1 DNAJC9 FYN ZNF862 CNTNAP1 PARP2
CNOT4 P2RY14 SEC23A P2RY13 ADAT1 CASP10 CIB2 ZWILCH IL13RA1 CXCL2 LARP1 B9D2 CAPN9 ZWINT ZNF91 MOG CEP104 KNL1 CALM1 ATP2A3 SPX IFNA2 NAV2 RRP1B ITGA7
CDC14B IER3IP1
